Set: Fluocinolone Acetonide-2.5 mg/kg in Corn Oil-Rat-Heart-5d
Species: Rattus norvegicus
Database: Enrichr library DrugMatrix
Set type: genes differentially expressed in rat or human cells and tissues after a compound
Resource: https://ntp.niehs.nih.gov/drugmatrix/

Up-regulated or higher (291):
Ptpn11, Pccb, Chkb, Tsc22d3, Psmb3, Nploc4, Csnk1d, Trim72, Hipk2, Txnip, Pnpla2, Ivns1abp, Creg1, Ankmy2, Herpud1, Acss2, Gpx3, Mfge8, Cpt1a, Arl4a, Cep128, Rgs2, Cdkn1c, Ckm, Cdc42ep4,
Lrg1, Spink8, Oxr1, Idh3g, Hipk1, HIST1H4B, Ifngr1, Hspa8, Mcee, Med25, Pdk1, Rab11b, Fkbp5, Tle5, Bsg, Smtn, Ppp1r12c, Kdelr1, Acadl, P4ha2, Cyp2e1, Ptgds, Bud31, Cryab, Acsl4,
Stmp1, Lamb2, S100a1, Tceal9, Egln1, Rexo2, Nrbp2, Adamts1, Id1, Clybl, P2rx7, Selenbp1, Hmgn3, Fh, Tnni3, Ip6k1, Cs, Etfb, Ube2g2, Tmem38a, Slc2a4, Lamp1, Acadm, Maf1, Irak2,
Tnip1, Srsf5, Acaa2, Ddc, Prodh1, Samm50, LOC120101643, Casq2, Pigu, Agl, Kmt2b, Fam107a, Tmem252, Ctss, Usp2, Use1, Alox5ap, C1qb, Ppp1r3c, Nop53, Sema6b, C20h6orf136, Helz2, Cpd, Ucp2,
Acox1, Pttg1ip, Klf4, Lyve1, Gpc1, Kcnk3, Klf9, Irf9, Gda, Mgst1, Selenop, Ciapin1, Psmd12, Hadh, Uqcrc2, Plekhf1, Decr1, Ctsl, Pdk4, Nlgn2, Hprt1, Bag3, Cblb, Enc1, S100a9,
Txlnb, Cox14, Cdip1, Ybx1, Btg2, Dsp, Fxyd2, Fabp4, Cdkn1a, Rin2, Sorbs1, Nit1, Cyp4b1, Nit2, Slc6a8, Sertad1, Smad5, Baiap2, Ndrg4, Mpp1, Rpl10, Degs1, Xirp1, Slc25a4, Plat,
Trim63, Ivd, Abra, Grpel1, Gpihbp1, Gfpt2, Slc3a2, Ldhb, Ypel3, Nudt4, Abhd18, Wdr45, Dhrs7c, Vwf, Nnt, Gpnmb, Ptgr2, Atp5f1a, Rrad, Cox5a, Psmd11, Slc12a7, Furin, Ndrg1, Lgals3,
Mrps27, Hrc, Mypn, Pbld1, Pnrc1, Retreg1, Clic5, Cpeb4, Hspb7, Tnrc6a, Clk4, Tcp11l2, Sptbn1, Ipo13, Bfar, Cd36, Mlycd, Oas1k, RGD1565889, Dcxr, Ezr, Bles03, Ptp4a3, Clpx, Brd2,
Cebpd, Xdh, Rtl8a, Cops4, Obscn, Wbp1l, Hadhb, Tst, C1qc, Crat, Psmb7, Fitm1, Acadvl, Sik1, Slc25a20, Urgcp, Tob2, Bckdhb, Rapgef5, Cpt2, Spsb1, Puf60, Nudt7, Lyz2, Igfbp3,
Eci3, Fos, Sult1a1, Slc4a3, Lypla1, Ppp1cb, RGD1564906, Mybpc3, Pln, Eif4ebp1, Mrpl16, Zfp36, Glod5, Ube2b, Sesn1, Fahd2a, Dmac1, Gal, Mtus1, Hcfc1r1, Ppfibp1, Aqp7, Rd3l, Echdc2, Timp4,
Stk39, Pdlim3, Glul, Hp, Arhgap10, Cmbl, Phlda1, Tns1, Arfgef1, C1qa, Junb, Rasl10b, Snx33, Serpina3n, Rnf139, Resf1, Cox6a2, Per1, Csde1, Ctsf, Wbp2, Scp2, Tpt1, Adprhl1, Slc7a6,
Cox7b, Cpt1b, Penk, Ifrd1, Hhatl, Ak3, Csrp3, Apoe, Zfp36l2, Psme1, G0s2, Fmc1, Klf15, Ndufb11, Lcn2, Fgl2

Down-regulated or lower (309):
Nfib, Cxxc5, Slc38a2, Tpm4, Cfl1, Fkbp1a, Cav1, Ugp2, Cidea, Palm2akap2, Nrep, Thada, Il2rg, Mtch2, Tppp3, Ccdc80, Wdr1, Micos10, Pgk1, C1qbp, Snrpel1, Shb, Psma4, Ndufb7, Snrpb,
Rnpep, Rgs5, Habp4, Ccl5, Ldhal1, Ltbp4, Aldh6a1, Bri3, Sdcbp, Tfrc, Bola3, Aoc3, Mrpl41, Atp5po, Kmt5a, Fam111a, Col4a5, Podxl, Hsbp1, Obscn, Rps10, Hnrnpk, Myadm, Htra3, Mrps12,
Ndufs7, Abi3bp, Adsl, Tsc22d4, Acta2, Atp5mc3, Dstn, Rbpms2, Calm2, Cd74, Tmem126a, Tuba1b, St3gal6, Sod2, Inha, Dnajc15, Oas1b, Cxcl9, Psmd6, Ybx3, Tspan3, Psma5, Araf, Cav3, Chpt1,
Inpp5a, Kdelr2, Ndufb5, Pcolce, Flna, Col6a1, Plxnd1, Ldha, Wdr13, Nme2, Txn1, LOC100910973, Nexn, Mrfap1, Prkar1a, Tcf4, Rps3a, Pts, Hacd1, Ehd4, Marcksl1, Ccng1, Col14a1, Mmp15, Cstb,
Rpl39, Sdhd, Sh3bgr, Bzw2, Canx, Rpl10a, Pitpnb, Tnfsf12, Arid2, P4hb, Ibsp, Zeb1, Fth1, Rpl32, Sparc, Wdr83os, Mfap5, Cfap20, Mrps30, Adam15, Dusp7, Tomm22, Apln, RT1-DMb, Enpep,
Ran, Trak1, Lamb1, Pmm2, Gabarap, Ppif, Ssr2, Prph, Cdv3l1, Ywhah, Cd48, Pklr, Pcbp1, Eln, Akt1, Hmgn1, Mtx2, Rps8, Calm3, Wls, Arf4, Lum, Egln3, Mrps7, Atp5f1d,
Col5a3, Mtmr2, Prkar2a, Ankrd10, Gadd45a, Pxdn, Rpsa, Tspan12, Timm17a, Mmp2, LOC100125365, Tpm1, Timm10, Ngdn, Phb2, Bpnt1, Cdc42, Raly, Pabir1, Tcp1, Eef1b2, Tacr1, Usp5, Galnt2, Popdc2,
Ctnnal1, Hopx, Mpc1, Ciao2b, Lmod2, Sln, Snrnp27, Churc1, Cnn3, Rack1, Rangrf, Irf2bpl, Rps17, Coa5, Ppa1, Col6a3, Babam2, Vegfb, Timm23, Pfdn1, Hk1, Igfbp5, Rpl23, Mrpl18, Rps11,
Cycs, Esd, Tbca, Rbis, Ets1, Rpl29, Hypk, Rbp1, Ptgis, Hddc3, Slco2b1, Arl2bp, Dyrk2, Pcsk6, Akr1b1, Ccdc141, Col5a1, Ndufb10, Selenow, Dlat, Itgbl1, Acta1, Myl3, Fads3, Cops9,
S100a16, Postn, Fhl2, Wsb2, Mgp, Ankrd13c, Rnf7, Actn2, Pole4, Uqcrh, Dnaja2, Tmem82, Pla2g5, Fblim1, Tmem14c, Rnf114, Mrpl17, Sike1, Tigar, Hand1, Dusp3, Sub1, Pacc1, Selenof, Timm21,
Rhoc, Gask1b, Serpinh1, Gtf2h5, Tmed2, Doc2g, Dync1i2, Ndufa5, Rbm18, Alas2, Rcan2, Sec11a, Atp5f1c, Plcg1, Qki, Chchd3, RT1-Da, Phospho1, Cox8b, Mrpl27, Hspb6, Btbd1, Cavin2, Rarres2, Nid2,
Taldo1, Gja1, Dcn, Vdac3, Lama4, Ppp1r18, Snw1, Chordc1, Cavin1, Tmem65, Tubb5, Pgam1, Dst, Mlip, Ubl3, LOC690109, Loxl1, Atp5mc1, Cul3, Ppp1r14c, Lage3, Macrod1, Hspe1, Rbbp7, Cxcl12,
Sparcl1, Ehd2, Schip1, Vegfa, Psme2, Rps19, Stmn1, Marcks, Tagln2
